# Bromfenac-5 mg/kg in CMC-Rat-Liver-3d

Organism: Rattus norvegicus
Source: Enrichr library DrugMatrix
Set type: genes differentially expressed in rat or human cells and tissues after a compound
Resource: https://ntp.niehs.nih.gov/drugmatrix/

Up-regulated or higher (325):
A2m Abcb11 Abhd2 Acaa1b Acads Acat1 Auh Aif1 Akr1a1 Akr7a3 Alb Amigo3 Anapc5 Ap3m1 Apoa1 Apoe Arf4 Arf5 Arl1 Arl2bp Arl8b Atp5f1c Atp5f1d Atp5mc1 Atp5mc2
Atp5mc3 Atp5pb Atp5po Babam2 Bckdk Bsg Btf3 Btg2 C1qbp C1qc C2 C3 C4bpa C4bpb C9 Ca3 Calm2 Canx Cavin3 Ccdc47 Ccz1 Cd53 Cd63 Cd74 Cdk1
Cfi Cfl1 Churc1 Cib1 Cks1b Cldn3 Clu Cnp Cnpy3 Col18a1 Comt Copa Copb2 Cope Copg1 Copz1 Copz2 Cotl1 Cox5a Cox7a2l Cox7b Cp Creld2 Cstb Ctsd
Cxcl1 Cycs Cyp51 Dctpp1 Decr1 Derl1 Dnajc3 Dnajc9 Dnpep Dpagt1 Ebpl Echs1 Eci3 Eef1b2 Eef2 Lbp Eif3g Emc3 Enc1 Ephx1 Ephx2 Erp29 Fabp1 Fabp7 Fads1
Fads2 Fah Fam111a Fam98a Fgb Fh Fkbp11 Fth1 Furin Fzd5 G3bp2 Gabarap Gck Gmfg Gmppa Gpnmb Gsta2 Gstm1 Gstp1 Gstt3 Guk1 Hadhb Haus4 Herpud1 Hibadh
Hmgcr Hmgcs1 Hmgn1 Hmox1 Hnrnpk Hoga1 Hp Hpn Hsd17b2 Hspa13 Hspa5 Ibsp Ifrd1 Immt Ip6k1 Irak1 Irf2bpl Isyna1 Itih3 Itih4 Kcna2 Kdelr1 Kdelr2 Klf6 Klf9
Lage3 Lamtor2 Laptm4b Lcn2 Lcp1 Ldha Lgals3 Lgals3bp Lman1 Lurap1l Lyz2 Manf Mfge8 Mfsd2a Mgmt Micos10 Mlec Mrfap1 Mrpl17 Mrpl41 Mrps12 Mrps14 Mrps16 Mrps7 Msmo1
Mst1 Mvk Ndufa3 Ndufb11 Ndufb5 Ninj1 Nipsnap3a Nlgn2 Nme1 Nme2 Nqo1 Nsdhl Nudt4 Orm1 P4hb Pbld1 Pcbp1 Pck1 Pck2 Pcolce Pdia3 Perp Pfdn1 Pfdn5 Pgam1
Pgrmc1 Pigr Pklr Plac8 Plpp5 Pmpca Ppcs Prdx2 Prdx4 Prelid1 Psenen Psma5 Psma6 Psmb10 Psmb4 Psmd2 Psme2 Pts Pyroxd2 Rab11a Rab5if Rack1 Rbbp7 Rdh16 Reep6
Retreg1 Retsat Rexo2 RGD1561181 RGD1563521 RGD1564906 RGD1565157 Rnasek Rnf10 Rpl10 Rpl10a Rpl12 Rpl23 Rpl29 Rpl32 Rpl39 Rps10 Rps11 Rps15 Rps17 Rps19 Rps20 Rps3a Rps5 Rps6
Rps8 Rpsa Rrbp1 RT1-Da S100a16 Sdcbp Sdf2l1 Sec11a Sec11c Sec22b Sec23b Selenof Selenoh Selenow Serp1 Serpina3n Sert1 Slc22a18 Slc25a10 Slc25a3 Slc38a2 Smad5 Snrpel1 Snw1 Snx5
Sod2 Spc24 Spcs3 Sqor Srm Srrm2 Ssr1 Ssr2 Ssr3 Ssr4 Stap2 Stat3 Stmn1 SULT1C1 Swi5 Tagln2 Taldo1 Tceal9 Tfrc Tmed10 Tmed2 Tmed7 Tmed9 Tmem176a Tmem205
Tmem214 Tpt1 Tram1 Trap1 Trappc1 Tuba1b Tubb4b Tubb5 Txn1 Tyrobp Ube2b Ube2g2 Ube2l6 UGT1A6 Upb1 Uqcrc2 Uso1 Vdac2 Vmp1 Vrk3 Wbp1l Wdr18 Wsb2 Ybx1 Yipf5

Down-regulated or lower (275):
Aadat, Abcc6, Acaa2, Acadm, Acly, Acox1, Acox2, Acp2, Acsl1, Acsl4, Acy1, Adh1c, Adhfe1, Adi1, Adora3, Adtrp, Ahcy, Akr1c14, Alad, Alas2, Alcam, Aldh3a2, Amacr, Ammecr1l, Ang,
Apcs, Apoa2, Apoa5, Arap1, As3mt, Asgr1, Asgr2, Tat, Atp5f1a, Avpr1a, Azgp1, Baat, Bckdhb, Bkgd, C13h1orf115, C1qa, Cbs, Ccl6, Cd302, Cdc50a, Cdo1, Cela1, Cept1, Ces1c, CES5,
Chmp5, Cideb, Cisd1, Clk4, Clp1, Cmbl, Cops9, Cpb2, Cpq, Creg1, Crem, Ctdsp1, Cth, Ctsf, Ctsh, Cxcl12, Cyb5a, Cyp1a2, Cyp2a2, Cyp2c11, Cyp2c22, Cyp2c6, Cyp2e1, Cyp2f4, Cyp3a18,
Cyp3a23-3a1, Cyp4f6, Cyp7a1, Dab2ip, Dcxr, Ddc, Ddx42, Dgat2, Dhtkd1, Dmgdh, Uox, Dpp4, Dpyd, Dpys, Dusp3, Echdc2, Ei24, Eif5, Enpep, Enpp3, Ethe1, F10, Fasn, Fbp1, Fbxo9,
Fcna, Fetub, Fez2, Fmo1, Ftcd, G0s2, G6pc1, Gbe1, Gc, Gchfr, Gckr, Gclc, Gjb1, Glod5, Gls2, Glul, Gnmt, Grhpr, Grpel1, Gsta3, Gucy1b2, Haao, Hacl1, Hadh, Hao2,
Hebp1, Helz2, Hsd17b6, HSD3B, Hspa8, Htra1, Icam1, Igfbp3, Inhbe, Inmt, Insig2, Isca2, Kank1, Kat2b, Khk, Pnp, Kynu, Lcat, Ldhal1, Lipc, Lmbrd1, LOC120101643, LOC120102456, Lrp1, Lypla1,
Maob, Map2k5, Mat1a, Mbl1, Mcee, Mdh2, Mgat4b, Mgst1, Mpc1, Mpnd, Mrpl9, Mrps35, Mrps5, Mtarc1, Mtarc2, Mtch2, Ndfip1, Ndst2, Ndufb10, Ndufb8, Nfe2l2, Nipsnap1, Nit2, Nrep, Nt5e,
Nudt16, Osgin1, Otc, Pabir1, Pah, Papss2, Pecr, Pemt, Pex5, Phb2, Plg, Pmvk, Pon1, Pon2, Popdc2, Ppa1, Ppif, Ppp1cc, Ppp1r3c, Ppp4r3a, Prdx1, Prkd3, Proc, Prodh1, Prodh2,
Prph, Psma2, Pttg1ip, Pxmp2, Rarres2, Rbp1, RGD1565889, Rida, Rmdn3, Rnase4, Rnf19a, Rnls, Rpl6, Sc5d, Sccpdh, Scp2, Sdc2, Sdhb, Selenbp1, Selenop, Sephs2, Serpina3c, Serpina3m, Serpind1, Serping1,
Shfl, Slc10a1, Slc19a2, Slc2a2, Slc34a2, Slc39a8, Slco1a1, Slco2b1, Smim14, Snrnp25, Snx24, Sod1, Sparc, Spp2, Srd5a1, Srsf5, St3gal6, Stac3, Sult1a1, Sult1e1, Sult2a1, Sumo3, Sypl1, Tacr1, Tcp1,
Tgoln2, Timm10, Tm4sf4, Tmem14c, Tmem150a, Tmem256, Tmem50a, Tmem97, Tsc22d1, Tsku, Tspan12, Tst, Ttc13, Ttn, Txndc15, Ugt2b15, Urah, Usp7, Vegfa, Xpc, Xylb, Zeb1, Zfhx4, Zfp36l1, Znrf1
